Up-regulated Genes In The Heart Of Dox Treated FRDAkd Vs WT Mice At 12 Wk GSE98790
Homo sapiens, Enrichr library HDSigDB Human 2021

Study: GSE98790
Set type: gene signatures collected for Huntington's disease research
Resource: https://www.hdinhd.org/

Genes (488):
ABCA7, ACER3, ACSL5, ACTB, ADAMTS2, ADGRE1, AHNAK2, AHSP, AIF1, AKR1B10, AKR1B15, ALDH1A1, ALDH3B1, ALDH3B2, ALG5, ALOX5AP, ANLN, ANXA2, ANXA2P2, ANXA3, ANXA5, AP2B1, APOD, APOE, ARF3,
ARHGAP30, ARHGAP45, ARHGDIB, ARL11, ARL6, ARL6IP1, ARL8A, ARMCX3, ARPC1B, ARPC5, ARRDC4, ARSB, ASAH1, ASNS, ATP1B3, ATP6AP2, ATP6V1H, AUP1, AXL, BGN, BHLHE40, BICC1, BIN1, BIRC5, BLVRB,
BMP1, BOLA2, BOLA2B, BPIFA1, BPIFB1, BTK, C1QA, C1QB, C1QC, C4A, C4B, C4B_2, CA13, CA2, CAPG, CARHSP1, CASK, CASP1, CBR3, CCL15, CCL18, CCL2, CCL21, CCL23, CCL3,
CCL3L1, CCL3L3, CCL4, CCL4L1, CCL4L2, CCL7, CCL8, CCN2, CCN4, CCN5, CCNB1, CD300LD, CD300LF, CD44, CD52, CD53, CD68, CD82, CD84, CDC20, CDC42SE1, CDCA3, CDCA7, CDK1, CDR2,
CDT1, CENPL, CERCAM, CES2, CETN3, CFP, CH25H, CIB1, CIBAR1, CLEC4D, CLEC6A, CLIC6, CLU, CMTM3, CMTM7, COL14A1, COL16A1, COL1A2, COL3A1, COL4A2, COL5A1, COL6A1, COL6A2, CORO1A, COTL1,
COX6A1, COX8A, CPXM1, CRCT1, CSF1R, CSTB, CTSB, CTSE, CTSK, CTSZ, CXCL1, CXCL16, CXCL2, CXCL3, CYB561, CYBA, CYBC1, CYP1B1, DAB2, DHRS7B, DPP7, DPYSL3, DTYMK, DYNLL1, DYNLRB2,
E2F2, ECM1, EDNRB, EEF1A1, EEF1A1P5, EFEMP2, EGFR, EGR1, EIF1AX, EIF1AY, EIF4A1, EMB, EMP1, EMP3, ENDOD1, EVI2A, F2R, FAM111A, FAM114A1, FBLN2, FCGR2A, FCGR2B, FCGR2C, FCGR3A, FCGR3B,
FCMR, FCN1, FCN2, FEN1, FERMT3, FLNA, FOLR2, FOLR3, FOS, FSTL1, FXYD5, FXYD6, FXYD6P3, GADD45G, GAS6, GASK1B, GCLM, GDF15, GLIPR2, GLRX, GLTP, GMFG, GNB1, GNG2, GNPTG,
GOLM1, GP1BB, GPNMB, GPX1, GPX7, GRN, GYPA, GYPB, GYPE, H1-2, H2AC12, H2AC4, H2AC7, H2AC8, HEXB, HGSNAT, HK3, HMGN3, HMOX1, HVCN1, ICAM1, IFI30, IFITM1, IFITM2, IFITM3,
IGF1, IGF2, IGF2BP2, IGFBP4, IGFBP7, ITGBL1, JUNB, KCNAB2, KEL, KIF22, KLF1, KLHL6, LAT2, LCN2, LCP1, LGALS3, LGALS3BP, LGMN, LHFPL2, LHFPL6, LIG1, LITAF, LMNA, LMNB1, LOX,
LOXL1, LPAR1, LPXN, LRP12, LSP1, LTF, LUM, LXN, LY86, LY9, LYZ, MAGED2, MAN2B1, MCM4, MCM5, MCM6, MEDAG, MEOX1, MFAP2, MFAP4, MFAP5, MFGE8, MFSD1, MGST1, MLLT11,
MMP10, MMP14, MMP2, MMP23B, MMP3, MNS1, MOB3A, MPP1, MRC1, MS4A6A, MS4A6E, MS4A7, MSN, MXRA8, MYL6, MYO1F, NCF4, NCKAP1L, NECAP2, NFE2, NFKBIZ, NHP2, NIBAN2, NME1, NME5,
NMRAL1, NNMT, NOP58, NPPB, NRROS, NUBP1, NUDT5, NUPR1, NUSAP1, OLFML1, OLFML3, OSMR, P2RY13, P2RY6, PACRG, PAMR1, PANX1, PAOX, PBK, PCOLCE, PF4, PF4V1, PHLDA3, PIP4K2A, PLA2G15,
PLAC8, PLD4, PLEK, PLEKHO2, PMP22, PNP, PON2, PON3, PPIC, PPP1R15A, PRC1, PRCP, PRDX4, PRELID1, PRELP, PRKCB, PROS1, PTBP1, PTGIS, PTN, PTPN6, RAB15, RAB32, RAB5C, RAB7B,
RAB8B, RAP1B, RAP1BL, RBM3, RBMS3, REG3A, REG3G, RELN, REXO2, RGS10, RHOC, RNASE4, RPS26, RPS26P11, RPS6KA1, RRAS, RRM1, RSAD2, RSPH1, S100A11, S100A13, SAMD14, SASH3, SAT1, SCAMP5,
SCARA3, SCARF2, SCGB3A1, SCGB3A2, SDCBP, SEC61B, SEC61G, SELENOF, SELENOP, SERP1, SERPINA3, SERPINB6, SERPINF1, SERPING1, SFRP2, SFTPD, SH3BGRL, SH3BGRL3, SH3BP2, SHC1, SHISA5, SIRPA, SIRPB1, SIRPG, SLA,
SLC11A1, SLC1A3, SLC25A37, SLC38A5, SLC40A1, SLC48A1, SLC4A1, SLC66A3, SLC7A5, SMIM29, SMIM41, SNX10, SOAT1, SOCS3, SPAG5, SPARC, SPG21, SPHK1, SPIC, SPRR1A, SPRR1B, SRD5A3, SRI, SRM, SRPX,
SRPX2, SRSF6, SRXN1, SSR4, ST6GAL1, STAB1, SVEP1, SYTL2, TBXAS1, TCF21, TCIRG1, TGFBR1, TGFBR2, THBS2, THY1, TIMMDC1, TIMP1, TIMP2, TIPIN, TK1, TLR2, TLR7, TMEM100, TMEM119, TMEM176A,
TMEM176B, TMEM43, TMSB10, TMSB4X, TNXA, TNXB, TOP2A, TPM4, TREM2, TRIM10, TRIQK, TSPAN32, TSPO, TUBA1A, TUBA1B, TUBB, TUBB2A, TUBB2B, TUBB6, TXNDC5, TYMS, TYROBP, UAP1L1, UCK2, UHRF1,
UNC93B1, VASN, VAT1, VCAM1, VEGFD, VIM, VKORC1, VSIG4, WAS, WFDC2, WIPF1, YWHAZ, ZYX
